Organism: Homo sapiens
Source: Harmonizome dataset CMAP Signatures of Differentially Expressed Genes for Small Molecules
Set type: small molecule perturbation
Association: gene-small molecule associations by differential expression of gene following small molecule perturbation
Measurement: gene expression by microarray

Increased expression (98):
- NME5 (NME/NM23 family member 5)
- PRPH (peripherin)
- ST3GAL5 (ST3 beta-galactoside alpha-2,3-sialyltransferase 5)
- EPOR (erythropoietin receptor)
- SERPINI1 (serpin family I member 1)
- NPC1 (NPC intracellular cholesterol transporter 1)
- MMD (monocyte to macrophage differentiation associated)
- NME7 (NME/NM23 family member 7)
- SYT11 (synaptotagmin 11)
- ZNF204P (zinc finger protein 204, pseudogene)
- MXI1 (MAX interactor 1, dimerization protein)
- GTF2B (general transcription factor IIB)
- ZCCHC24 (zinc finger CCHC-type containing 24)
- SLC26A2 (solute carrier family 26 member 2)
- ADM (adrenomedullin)
- DPYSL4 (dihydropyrimidinase like 4)
- PDE4DIP (phosphodiesterase 4D interacting protein)
- MBNL2 (muscleblind like splicing regulator 2)
- STON1 (stonin 1)
- LZTFL1 (leucine zipper transcription factor like 1)
- PRRG1 (proline rich and Gla domain 1)
- RGS2 (regulator of G protein signaling 2)
- SAT1 (spermidine/spermine N1-acetyltransferase 1)
- CCDC28A (coiled-coil domain containing 28A)
- DEGS1 (delta 4-desaturase, sphingolipid 1)
- NPL (N-acetylneuraminate pyruvate lyase)
- MLF1 (myeloid leukemia factor 1)
- PKIA (cAMP-dependent protein kinase inhibitor alpha)
- KIF5C (kinesin family member 5C)
- RCBTB1 (RCC1 and BTB domain containing protein 1)
- LYST (lysosomal trafficking regulator)
- GLRX (glutaredoxin)
- DHRS2 (dehydrogenase/reductase 2)
- GRK5 (G protein-coupled receptor kinase 5)
- DNAJB4 (DnaJ heat shock protein family (Hsp40) member B4)
- FKBP1B (FKBP prolyl isomerase 1B)
- SSBP2 (single stranded DNA binding protein 2)
- PIK3CD (phosphatidylinositol-4,5-bisphosphate 3-kinase catalytic subunit delta)
- STK17A (serine/threonine kinase 17a)
- RUNDC3B (RUN domain containing 3B)
- RPS6KA5 (ribosomal protein S6 kinase A5)
- CLGN (calmegin)
- ADD3 (adducin 3)
- SH3GL3 (SH3 domain containing GRB2 like 3, endophilin A3)
- RNFT1 (ring finger protein, transmembrane 1)
- CYP46A1 (cytochrome P450 family 46 subfamily A member 1)
- MICB (MHC class I polypeptide-related sequence B)
- HSPA2 (heat shock protein family A (Hsp70) member 2)
- LIMA1 (LIM domain and actin binding 1)
- HEY1 (hes related family bHLH transcription factor with YRPW motif 1)
- AKR1C3 (aldo-keto reductase family 1 member C3)
- DNAJC6 (DnaJ heat shock protein family (Hsp40) member C6)
- ATP7A (ATPase copper transporting alpha)
- ACSF2 (acyl-CoA synthetase family member 2)
- RGL1 (ral guanine nucleotide dissociation stimulator like 1)
- TMEM45A (transmembrane protein 45A)
- TXNIP (thioredoxin interacting protein)
- SPTLC2 (serine palmitoyltransferase long chain base subunit 2)
- BAIAP2 (BAR/IMD domain containing adaptor protein 2)
- SERPINB9 (serpin family B member 9)
- AKAP12 (A-kinase anchoring protein 12)
- WDR19 (WD repeat domain 19)
- CXADR (CXADR cell adhesion molecule)
- SIRT4 (sirtuin 4)
- RAB11FIP1 (RAB11 family interacting protein 1)
- CORO1A (coronin 1A)
- AHNAK2 (AHNAK nucleoprotein 2)
- CSRP2 (cysteine and glycine rich protein 2)
- CYLD (CYLD lysine 63 deubiquitinase)
- RAB29 (RAB29, member RAS oncogene family)
- ZDHHC11 (zDHHC palmitoyltransferase 11)
- CRISPLD2 (cysteine rich secretory protein LCCL domain containing 2)
- CDKN2D (cyclin dependent kinase inhibitor 2D)
- SEC14L1 (SEC14 like lipid binding 1)
- WIPI1 (WD repeat domain, phosphoinositide interacting 1)
- WDR47 (WD repeat domain 47)
- ALDOC (aldolase, fructose-bisphosphate C)
- STXBP1 (syntaxin binding protein 1)
- GEM (GTP binding protein overexpressed in skeletal muscle)
- PPP2R3A (protein phosphatase 2 regulatory subunit B''alpha)
- ACSBG1 (acyl-CoA synthetase bubblegum family member 1)
- ULBP2 (UL16 binding protein 2)
- FYN (FYN proto-oncogene, Src family tyrosine kinase)
- MAPRE2 (microtubule associated protein RP/EB family member 2)
- DNAJC12 (DnaJ heat shock protein family (Hsp40) member C12)
- SOAT1 (sterol O-acyltransferase 1)
- SELENOP (selenoprotein P)
- TTC33 (tetratricopeptide repeat domain 33)
- RP2 (RP2 activator of ARL3 GTPase)
- RTN2 (reticulon 2)
- NEAT1 (nuclear paraspeckle assembly transcript 1)
- NXN (nucleoredoxin)
- ZNF10 (zinc finger protein 10)
- DYRK3 (dual specificity tyrosine phosphorylation regulated kinase 3)
- EFNB3 (ephrin B3)
- TUFT1 (tuftelin 1)
- BMAL1 (basic helix-loop-helix ARNT like 1)
- PCDH9 (protocadherin 9)

Decreased expression (100):
- ACIN1 (apoptotic chromatin condensation inducer 1)
- ACKR3 (atypical chemokine receptor 3)
- ACVR2B (activin A receptor type 2B)
- ADNP (activity dependent neuroprotector homeobox)
- AMIGO2 (adhesion molecule with Ig like domain 2)
- AP5S1 (adaptor related protein complex 5 subunit sigma 1)
- ARHGEF5 (Rho guanine nucleotide exchange factor 5)
- BANP (BTG3 associated nuclear protein)
- BRINP3 (BMP/retinoic acid inducible neural specific 3)
- CBFA2T3 (CBFA2/RUNX1 partner transcriptional co-repressor 3)
- CBR3 (carbonyl reductase 3)
- CCND1 (cyclin D1)
- CDK5RAP2 (CDK5 regulatory subunit associated protein 2)
- CHMP7 (charged multivesicular body protein 7)
- CLK1 (CDC like kinase 1)
- COA7 (cytochrome c oxidase assembly factor 7)
- COIL (coilin)
- CTCF (CCCTC-binding factor)
- CTDSP1 (CTD small phosphatase 1)
- CUL1 (cullin 1)
- CXCL12 (C-X-C motif chemokine ligand 12)
- DKK1 (dickkopf Wnt signaling pathway inhibitor 1)
- EFNA1 (ephrin A1)
- FJX1 (four-jointed box kinase 1)
- FOXA1 (forkhead box A1)
- GABPB1 (GA binding protein transcription factor subunit beta 1)
- GALNT14 (polypeptide N-acetylgalactosaminyltransferase 14)
- GATA3 (GATA binding protein 3)
- GMEB2 (glucocorticoid modulatory element binding protein 2)
- GPRC5C (G protein-coupled receptor class C group 5 member C)
- GTF2IRD1 (GTF2I repeat domain containing 1)
- HIRIP3 (HIRA interacting protein 3)
- HOXC11 (homeobox C11)
- INHBB (inhibin subunit beta B)
- IRS1 (insulin receptor substrate 1)
- IRX5 (iroquois homeobox 5)
- KAT5 (lysine acetyltransferase 5)
- KAT6B (lysine acetyltransferase 6B)
- KEAP1 (kelch like ECH associated protein 1)
- MED22 (mediator complex subunit 22)
- MEPCE (methylphosphate capping enzyme)
- METTL8 (methyltransferase 8, tRNA N3-cytidine)
- MEX3C (mex-3 RNA binding family member C)
- MID1IP1 (MID1 interacting protein 1)
- MSL1 (MSL complex subunit 1)
- NFIC (nuclear factor I C)
- NFKB1 (nuclear factor kappa B subunit 1)
- NHEJ1 (non-homologous end joining factor 1)
- NR1H2 (nuclear receptor subfamily 1 group H member 2)
- NR1H3 (nuclear receptor subfamily 1 group H member 3)
- NRIP1 (nuclear receptor interacting protein 1)
- NUAK1 (NUAK family kinase 1)
- PAGR1 (PAXIP1 associated glutamate rich protein 1)
- PEF1 (penta-EF-hand domain containing 1)
- PHLDA3 (pleckstrin homology like domain family A member 3)
- POGK (pogo transposable element derived with KRAB domain)
- POLR3E (RNA polymerase III subunit E)
- PPAN (peter pan homolog)
- PPCS (phosphopantothenoylcysteine synthetase)
- PPRC1 (PPARG related coactivator 1)
- PRR15L (proline rich 15 like)
- PTPN9 (protein tyrosine phosphatase non-receptor type 9)
- QRICH1 (glutamine rich 1)
- RASGRP1 (RAS guanyl releasing protein 1)
- RIPPLY3 (ripply transcriptional repressor 3)
- SARS2 (seryl-tRNA synthetase 2, mitochondrial)
- SEMA4C (semaphorin 4C)
- SFMBT1 (Scm like with four mbt domains 1)
- SLC29A2 (solute carrier family 29 member 2)
- SNHG3 (small nucleolar RNA host gene 3)
- SREK1 (splicing regulatory glutamic acid and lysine rich protein 1)
- SRSF4 (serine and arginine rich splicing factor 4)
- ST3GAL1 (ST3 beta-galactoside alpha-2,3-sialyltransferase 1)
- ST6GALNAC2 (ST6 N-acetylgalactosaminide alpha-2,6-sialyltransferase 2)
- STC2 (stanniocalcin 2)
- STRN4 (striatin 4)
- TGIF1 (TGFB induced factor homeobox 1)
- TLCD3A (TLC domain containing 3A)
- TNFRSF1A (TNF receptor superfamily member 1A)
- TOE1 (target of EGR1, exonuclease)
- TPBG (trophoblast glycoprotein)
- TRIB3 (tribbles pseudokinase 3)
- TRIM16 (tripartite motif containing 16)
- TRIM8 (tripartite motif containing 8)
- TSKU (tsukushi, small leucine rich proteoglycan)
- TSSC4 (tumor suppressing subtransferable candidate 4)
- UBL4A (ubiquitin like 4A)
- UBTF (upstream binding transcription factor)
- USP21 (ubiquitin specific peptidase 21)
- VRK2 (VRK serine/threonine kinase 2)
- XBP1 (X-box binding protein 1)
- YAP1 (Yes1 associated transcriptional regulator)
- YJU2 (YJU2 splicing factor homolog)
- ZBED5 (zinc finger BED-type containing 5)
- ZFHX3 (zinc finger homeobox 3)
- ZIC1 (Zic family zinc finger 1)
- ZMIZ1 (zinc finger MIZ-type containing 1)
- ZNF282 (zinc finger protein 282)
- ZNF408 (zinc finger protein 408)
- ZNF692 (zinc finger protein 692)

Gene list: trichostatin A-7179
